# LJP008 PC3 24H-vorinostat-3.33

Organism: Homo sapiens
Source: Enrichr library LINCS L1000 Chem Pert
Set type: genes differentially expressed after treatment with a drug or compound
Resource: https://clue.io/

Up-regulated or higher (71):
SIRT3, ZFP36L1, RGS2, AREG, SLC39A8, ADAMTS5, LAMB1, CD24, IL13RA2, FOXO4, CPS1, MARCKS, MCL1, SOX11, TFPI, SH3BGRL3, IFI44, HBB, SERPINB2, FLRT3, CD47, KLF6, ITM2C, HSD11B1, JMJD6,
KCNK1, CP, PRKAR2B, PRKCI, ALCAM, MB, CARMIL1, CTSC, CD55, ADH1B, TMSB15A, DNAJC12, H2BC5, ANXA6, ANPEP, RPS11, C5AR1, C6orf62, VCL, IL7R, SERPINE2, IL1B, COLEC12, YTHDF1, TCF21,
TUBB2A, GPX1, CREB1, CA2, GLO1, H2BC12L, CXCL8, H1-10, PEG3, RAC2, MEIS1, PPBP, G0S2, CAPG, ARHGAP29, H2AC6, S100A14, IMPA2, RAB13, PERP, MAPKAPK3

Down-regulated or lower (49):
- ADI1 (acireductone dioxygenase 1)
- AKAP1 (A-kinase anchoring protein 1)
- ALDH5A1 (aldehyde dehydrogenase 5 family member A1)
- AZU1 (azurocidin 1)
- BHLHE41 (basic helix-loop-helix family member e41)
- CCDC86 (coiled-coil domain containing 86)
- CCL19 (C-C motif chemokine ligand 19)
- CDC50B (cell division cycle 50 P4-ATPase accessory subunit B)
- CDK14 (cyclin dependent kinase 14)
- COL5A2 (collagen type V alpha 2 chain)
- COL8A2 (collagen type VIII alpha 2 chain)
- CXCL13 (C-X-C motif chemokine ligand 13)
- EFEMP1 (EGF-like fibulin extracellular matrix protein 1)
- ELANE (elastase, neutrophil expressed)
- EPCAM (epithelial cell adhesion molecule)
- FGFR3 (fibroblast growth factor receptor 3)
- FIS1 (fission, mitochondrial 1)
- FZD10 (frizzled class receptor 10)
- GNA11 (G protein subunit alpha 11)
- GPX7 (glutathione peroxidase 7)
- HHEX (hematopoietically expressed homeobox)
- HSPH1 (heat shock protein family H (Hsp110) member 1)
- IRAG2 (inositol 1,4,5-triphosphate receptor associated 2)
- LRRN3 (leucine rich repeat neuronal 3)
- MGP (matrix Gla protein)
- MSRA (methionine sulfoxide reductase A)
- MXRA5 (matrix remodeling associated 5)
- NTS (neurotensin)
- PDLIM1 (PDZ and LIM domain 1)
- PIP5K1B (phosphatidylinositol-4-phosphate 5-kinase type 1 beta)
- PLOD2 (procollagen-lysine,2-oxoglutarate 5-dioxygenase 2)
- PNMA8A (PNMA family member 8A)
- POSTN (periostin)
- RPA1 (replication protein A1)
- SEL1L3 (SEL1L family member 3)
- SFRP4 (secreted frizzled related protein 4)
- SH3YL1 (SH3 and SYLF domain containing 1)
- SLC4A4 (solute carrier family 4 member 4)
- SLC7A1 (solute carrier family 7 member 1)
- SMC1A (structural maintenance of chromosomes 1A)
- SNAP25 (synaptosome associated protein 25)
- SORBS2 (sorbin and SH3 domain containing 2)
- SPARCL1 (SPARC like 1)
- SULF1 (sulfatase 1)
- TLCD3A (TLC domain containing 3A)
- TMEM87A (transmembrane protein 87A)
- TRAPPC3 (trafficking protein particle complex subunit 3)
- XIST (X inactive specific transcript)
- ZMYM2 (zinc finger MYM-type containing 2)
